# BRD-U51024685_HG-6-64-01_BT20_24_h_3.33_um

Organism: Homo sapiens
Source: Harmonizome dataset LINCS L1000 CMAP Signatures of Differentially Expressed Genes for Small Molecules
Set type: small molecule perturbation
Association: gene-small molecule associations by differential expression of gene following small molecule perturbation
Measurement: gene expression by L1000 assay

Increased expression (56):
AARS1, NDRG2, IFITM1, PGGHG, AQP3, GPATCH8, FZD1, SERPINI1, CBLB, SCGB2A1, ALOX5AP, CSTA, NUPR1, RGCC, CHI3L1, PEG10, SOD2, GJA1, LRIG1, S100A14, LTF, DDIT4, ISLR, TSC22D3, EPHX1,
TSKU, TRPS1, PHGDH, SLC26A2, CAT, CXCL5, PLAAT4, SPRY1, ASNS, CFB, RNASE1, ALDH2, CP, LPAR6, COPA, SELENBP1, ADAM28, CELF2, FBLN1, SLC7A11, FCGBP, ALDH3A2, GNA15, S100A8, CA12,
AZGP1, ENPP2, CA11, APOD, GLUL, SELENOP

Decreased expression (70):
- 1060P11.3
- SLC43A3 (solute carrier family 43 member 3)
- SERPINB5 (serpin family B member 5)
- IGF2BP3 (insulin like growth factor 2 mRNA binding protein 3)
- MYBL2 (MYB proto-oncogene like 2)
- CCN1 (cellular communication network factor 1)
- THSD7A (thrombospondin type 1 domain containing 7A)
- YWHAB (tyrosine 3-monooxygenase/tryptophan 5-monooxygenase activation protein beta)
- TAGLN (transgelin)
- FOSL1 (FOS like 1, AP-1 transcription factor subunit)
- AK4 (adenylate kinase 4)
- CYP27B1 (cytochrome P450 family 27 subfamily B member 1)
- EPCAM (epithelial cell adhesion molecule)
- VCL (vinculin)
- FHL2 (four and a half LIM domains 2)
- CDH3 (cadherin 3)
- CAV1 (caveolin 1)
- ZYX (zyxin)
- L1CAM (L1 cell adhesion molecule)
- NRIP1 (nuclear receptor interacting protein 1)
- PFKP (phosphofructokinase, platelet)
- ACTG2 (actin gamma 2, smooth muscle)
- SET (SET nuclear proto-oncogene)
- TPM1 (tropomyosin 1)
- CSE1L (chromosome segregation 1 like)
- HSPD1 (heat shock protein family D (Hsp60) member 1)
- JUP (junction plakoglobin)
- SRSF6 (serine and arginine rich splicing factor 6)
- FAM162A (family with sequence similarity 162 member A)
- SLC35F2 (solute carrier family 35 member F2)
- KCNK1 (potassium two pore domain channel subfamily K member 1)
- GATA6 (GATA binding protein 6)
- MMP12 (matrix metallopeptidase 12)
- DUSP3 (dual specificity phosphatase 3)
- PRSS3 (serine protease 3)
- MICAL2 (microtubule associated monooxygenase, calponin and LIM domain containing 2)
- AMIGO2 (adhesion molecule with Ig like domain 2)
- FN1 (fibronectin 1)
- BNIP3 (BCL2 interacting protein 3)
- ACTN1 (actinin alpha 1)
- MYL9 (myosin light chain 9)
- COCH (cochlin)
- NUTF2 (nuclear transport factor 2)
- CAB39 (calcium binding protein 39)
- HOXC6 (homeobox C6)
- SFN (stratifin)
- SLC27A2 (solute carrier family 27 member 2)
- SAMD4A (sterile alpha motif domain containing 4A)
- EPHB2 (EPH receptor B2)
- PLN (phospholamban)
- STC2 (stanniocalcin 2)
- NIBAN1 (niban apoptosis regulator 1)
- TFAP2B (transcription factor AP-2 beta)
- F2RL1 (F2R like trypsin receptor 1)
- FLNA (filamin A)
- HOXB7 (homeobox B7)
- PLAU (plasminogen activator, urokinase)
- JUN (Jun proto-oncogene, AP-1 transcription factor subunit)
- HMGCS2 (3-hydroxy-3-methylglutaryl-CoA synthase 2)
- UGT2B28 (UDP glucuronosyltransferase family 2 member B28)
- GCH1 (GTP cyclohydrolase 1)
- GPRC5A (G protein-coupled receptor class C group 5 member A)
- MAGEA3 (MAGE family member A3)
- CDKN2A (cyclin dependent kinase inhibitor 2A)
- SPOCK1 (SPARC (osteonectin), cwcv and kazal like domains proteoglycan 1)
- ANXA3 (annexin A3)
- DKK1 (dickkopf Wnt signaling pathway inhibitor 1)
- DDC (dopa decarboxylase)
- TLCD3A (TLC domain containing 3A)
- DNAJC6 (DnaJ heat shock protein family (Hsp40) member C6)
